Experiment: SRF MUT MOUSE GSE1948 CREEDSID GENE 1395 DOWN
Species: Mus musculus (genes given as human orthologs)
Database: ChEA3 benchmark signatures
Content: genes that go down after a single transcription factor is knocked out, knocked down or overexpressed (GEO study)

Genes (291):
CYB5R3, HDGF, RHOC, WLS, NHP2, PHB2, YWHAG, FKBP4, NUTF2, PA2G4, SRRT, NT5DC2, RAC1, PRKCSH, PSMD14, GNAI2, MFGE8, ITGB1, PSMA3, GNB2, ERP29, RBPMS, JUND, DYNLL1, TMOD3,
AP2M1, ANAPC11, TPI1, SENP3, SEC61G, CORO1C, MCRIP1, BDKRB1, ACO2, PUS1, SSRP1, MRAS, PPTC7, PSMD11, NDUFA8, RBM38, UQCRQ, PABPN1, WDTC1, CAPZB, BASP1, ACOT7, AAMP, TSEN34, SGIP1,
PKM, TPM4, COX6A1, CTSL, S100A6, PDAP1, RPL34, CTSD, MAFK, GTF2F2, UBE2L3, COL4A1, SF3B2, EMP1, MIDN, ID2, RPL37A, MCRS1, HBEGF, H2AC6, SLC61A1, CDC20, KRT8, SF3A2, ACTG2,
TK1, LAPTM5, PTOV1, PFKL, CLIC1, LY6E, UBE2S, PMM1, COPB2, KLF1, FSCN1, EPHA2, RHOB, EIF3D, YWHAB, CAPNS1, IGF2BP1, NOCT, COG6, IGF2, MRPL35, SF3B5, GLMP, LAPTM4A, HSD17B11,
TAF10, TMEM160, ARPC2, RENBP, CD81, GIT1, ACTN4, AKR1A1, MDH2, SUGT1, TNPO2, GBX2, PRMT1, SUMO3, BEX1, MGAT1, GPN1, TSC22D1, RPL22L1, ATP5MK, ATP6V1D, PLK2, SPARC, RPS23, GLRX3,
SLC20A1, CSRP2, ANXA6, CHRAC1, COX7C, ATP6V0C, RAB8A, RBM17, SERPINH1, CYBA, MTCH1, UTF1, APOE, TUBA1A, ROMO1, NUP54, ANXA2, RAD21, ANXA1, GRK6, PCOLCE, TSPAN4, EMC8, PPP4C, NDUFA7,
LEFTY1, PLIN2, ATOX1, YWHAZ, U2AF2, PSME3, ACTA2, TMSB4X, SLC2A1, ARHGDIA, GSK3A, IPO5, SOX11, POLR1A, LASP1, MARCKSL1, CCN2, EIF3B, MCL1, EHMT2, PSMD1, PLP2, KRT19, RPS26, EIF3M,
LTBP4, MCM7, RRP1B, NISCH, RPS3, MYL12B, NDUFB7, TMSB10, RPL19, RNF10, PHGDH, ACTG1, MYBL2, CDC37, IER2, ARF1, ANXA3, PPP2R1A, BMP4, CDKN1C, HCFC1R1, KLF5, ID1, MYL12A, HSPBP1,
MBD3, ASS1, PFN1, CKAP4, NDUFS6, ACTN1, COPS6, CFL1, XPO7, TOP1, PSMD7, TXN2, EIF3K, CHD4, PERP, ATP5F1E, PNP, CSNK1G2, JPT1, CDC42SE2, BRK1, JARID2, RPS5, NFYB, SMARCC1,
GLUL, VAMP8, GNG5, BCL3, RPS10, PARK7, DDB1, WDR1, UBE2R2, PIM3, LGALS1, PTGES3, KMT5A, LMO4, PHLDA3, PGLS, ARFGAP2, EEF1A1, PPP2R5C, S100A10, RPS27L, S100A11, PTMS, GNAS, DSCAML1,
F2RL1, HSP90AB1, RNF181, MYADM, BSG, SLC7A5, ESD, SUCLG1, CRTAP, DMTN, PRNP, TAGLN, KRT18, SSTR3, LLGL2, VARS1, ETV4, CAPN2, HMGN1, SLC7A7, ACTB, DSTN, PMP22, MCM5, MEST,
NDUFS2, PURA, TCF15, STK40, RARG, LDHA, VCP, SBDS, SLC3A2, MDM2, CUEDC2, PUF60, LALBA, SAT1, FKBP8, CSTB
